Organism: Mus musculus
Source: Enrichr library RummaGEO DrugPerturbations 2025
Set type: genes differentially expressed after treatment with a drug or compound
Resource: https://rummageo.com/

Down-regulated or lower (522):
Mast1, Ppp5c, Klhl4, Gng3, Smim45, Prkcsh, Cdc42bpb, Ski, Npc1, Atp5f1b, Idh3b, Aknad1, Drd4, Cdc42ep4, Tmem205, Metrn, Scarb2, Grin2c, Plin2, Csdc2, Arl2bp, Sez6, Arhgef6, Adam9, Mob3c,
Tmem259, Ssna1, Usp49, Arpc5, Caly, Atf4, Rasgrp4, H2ax, Tmem9, Dnajc14, Nfam1, Pde2a, Cnot12, Mtfr1l, Nle1, Dda1, Rab5b, Coro1a, Plpp5, Pdlim3, Cops7a, Oprl1, Frmd4a, Cyp46a1, Ppard,
Rapgefl1, Vstm2l, Dnajc17, Myo7a, Arid3a, Wdr70, Gmppa, Banf1, Lrrc4b, Crat, Oaz1, Babam1, Bpifb1, Uck2, Afmid, Pitpnm2, Trim46, Cic, Metrnl, Lmtk3, Ptpn9, Hmga1, Med28, Zfp90, Eif2b2,
Uqcc6, Dennd5a, Pacs1, Usp38, Kif17, Optn, Them4, Papss1, Thap1, Zdhhc18, Sec14l1, Igfbp3, Hmox2, Aco2, Larp1b, Angptl4, Nisch, Ripor2, Bfar, Spata2, Slc66a3, Dusp7, Zfyve19, Bcl2l13, Unc5a,
Fzd9, Tapbpl, Smim10l2a, Cdhr1, Rps27a, Nfatc1, Ern1, Trim3, Cpne6, Paxx, Shmt2, Kcna3, Abcf2, Nkiras2, Usp5, Mapk11, Midn, Gpt, Arhgef17, Tafazzin, Fcho1, Ppcs, Gprc5b, Fam43a, Tdrd1,
Zfp865, Pla2g4b, Emc10, Trappc3, Ppp1r12b, Mlf2, Pkn1, Dnmbp, Rhbdd2, Nrros, Fkbp5, Brsk1, Kcnh3, Vstm4, Begain, Ovca2, Slc15a1, Ap1m1, Vasp, Gpx4, Ddn, Siah2, Pttg1ip, Smarcd1, Ifit2,
Fbxw4, Pmm1, Uba1, Syngap1, Capn15, Plcd1, Cpsf6, Tbc1d20, Txndc5, Nek9, Bloc1s3, Prrc2a, Pum1, Dnal4, Zswim4, Iqsec2, Alg9, Zmynd12, Psmg2, Scn1b, Gna11, Cs, Tfe3, Reep2, Tmcc2,
Galnt16, Plekha2, Tubgcp3, Imp4, Kcnab2, Ube2s, Phlpp1, U2af1l4, Ap2a1, Igf1, Nacad, Ptpn1, Slc35a4, E2f3, Cops8, Sgsm1, Elk1, Hrh3, H3c13, Fbxo2, Ppp1r1b, Adgrl1, Ly6e, Slc45a4, Ssh1,
Cpm, Ahdc1, Arhgef25, Sufu, Tmem41a, Morn4, Itm2b, Zfp771, Sh3glb2, Sf3b4, Ccdc92, Il33, Map3k14, Bcl2l1, Ppwd1, KIAA0825, Bard1, Capn2, Ssbp4, Eeig1, Gcn1, Tspyl2, Fbxw10, Dyrk1b, Zfand3,
Helq, Casc3, Cbarp, Nuak1, Cand2, Cd226, Spast, Syn2, Tmem59l, Ass1, Zdhhc7, Slc3a2, Apex1, Coro1b, Pigq, Slc25a44, Cd74, Ethe1, Eif4ebp2, Spryd3, Bltp3a, Wdtc1, Celsr3, Ifrd2, Timp2,
Arnt2, Bahcc1, Rdh5, Psmg3, Brms1, Cyb5a, Adipor1, Map4, Celf3, Ccdc93, Glp1r, Wdr7, Bud23, Lztr1, Wdr83os, Agfg2, Slc6a17, Kat14, Fasn, Dhrs1, Smcr8, Vps37c, Rhoa, Cuta, Cdc23,
Myh1, Qpctl, Efs, ZNF180, Prepl, Bag6, Vps72, Eif5a, Smad7, Lrrc20, Glud1, Atcay, Nfatc2, Slc25a15, Slc7a4, Pdhb, Thra, Plp2, Nicn1, Xylt2, Cenpb, Plcg1, Ndst2, Acap3, Ctxn1,
Lrrc8c, Gba2, Faap24, Dele1, Rasl11a, Heatr5b, Tmem11, 4833439L19Rik, Rasa3, Plppr2, Mrpl10, Fbxo21, Zfp239, Rin1, Prkar1b, Tnpo2, Erf, FTL, Srm, Krtcap2, Otub1, Selenow, Kdm5c, B4galnt1, Igsf9,
Vps18, Ppp1r18, Ilf3, Chp1, Ppp2r5b, Clcn2, Rac3, Men1, Baiap3, Bivm, Cnot11, Zfp672, Pdxp, Cnih2, Slc32a1, Btbd6, B3gat1, Sdr39u1, Seh1l, Rab3a, Casp2, Tmem143, Maged1, Sox8, Diras1,
Rhob, Stard5, Ephb4, Togaram2, Apaf1, Pnldc1, Klhdc3, Asb15, Mrps2, Arf1, Atp5f1d, Kansl3, Ccnf, Raf1, Edf1, Klhl34, Rogdi, Lingo3, Dgcr2, Cluh, Nol3, Gpr162, Cldn12, Sh2d3c, Dctn1,
Tubb3, Anapc2, Fxyd7, Arl2, Fancl, Nucb1, Pkm, Suv39h2, Rem2, Nop2, Eif1ad, Aplp1, Natd1, Mycl, Mapk8ip3, Rsu1, Arfgef2, Baiap2, Ppp4c, Pip5k1c, Dtx2, Grin1, Ppox, Mllt11, Lurap1,
Trim32, Agpat1, ZNF449, Pnpo, Rab1b, Mxra8, Trmt1, Nap1l5, Zbtb4, Slc25a47, Aspscr1, Cul7, Cachd1, Cnpy3, Vopp1, Ddost, Mdfic2, Zcchc2, Zfp526, Ipo13, Tsn, Prlhr, Crhr1, Sec31a, Dact3,
Ccdc120, Ptprs, Tada3, Praf2, Fam186b, Chrm1, Mtf1, Dchs1, Fsd1, Dtd1, Tspan12, Bcas3, Plekhg5, Trpv4, Ntaq1, Syngr3, Cx3cl1, Pde6d, Cfl1, Abhd17c, Tmppe, Cdk18, Nnat, Pym1, Wtip,
Scarf1, Cdyl2, Nfe2l1, Sart3, Abat, Ptprn, Eif3i, Blcap, Pfn1, Ddah1, Syt3, Fbxo41, Slc27a3, Ctnnb1, Frs3, Il2rg, Lhfpl3, Ncmap, Rab11fip3, Peg10, Cldn6, Ap5m1, Bet1l, Gpr83, Ets2,
Ntpcr, Pcdhga11, Map3k10, Med9, Scn2b, Gmpr, Arhgef4, Cnot9, Nell2, Anxa7, Klhl26, Pim2, Get3, Tex264, Tada2a, Fbxl15, Dcakd, Adgrb2, Colgalt1, Ripply3, Dapk3, Gpr19, Gnai2, Lrrc47, Abca7,
Nrsn2, Zhx3, Cherp, Hpcal4, Slc20a2, Tsc1, Ppfia3, 6430548M08Rik, Plcl2, Mrpl18, Tmem184b, Cysrt1, Prss54, Mcemp1, Crb2, Coq8b, Mrps5, Cd81, Rad23a, Abl1, St6gal1, B3gnt3

Set: GSE141624 3 V 0 COCAINE MOUSE
Study: GSE141624
